Friedreich Ataxia Markers In Blood Of Asymptomatic Genetic Carriers GSE30933
Homo sapiens, Enrichr library HDSigDB Human 2021

Study: GSE30933
Set type: gene signatures collected for Huntington's disease research
Resource: https://www.hdinhd.org/

Genes (514):
MAL, DDX47, TIMP1, SUMO3, RPLP1, CCND2, SEPTIN11, PLK1, BTAF1, CHST13, TRIP13, CSF3R, H4C9, MRPL11, SEPTIN7, C5AR1, GALK1, TSPAN4, CSNK1A1, CCM2, SPIN4, USF2, DPEP2, AGPAT2, ZNF786,
UHMK1, CHD1, ITGB1, CD14, MFSD11, SIGLEC24P, FAM162A, PIK3R5, RASSF4, MAF, DOK2, SCYL3, PTMA, FOS, SGPP1, KCNA3, GBP1, DENND6A, SLC25A46, CNPY3, CD3G, CDC45, RGS12, DCXR, SLC37A2,
KPNA2, CEP55, HESX1, MPP1, DHRS9, IMPA1, CENPE, MEOX1, GPX1, NAGK, TMEM167A, FGR, CCT3, TMT1A, NEK1, BTG2, ACTR3, SLAIN1, TAPT1, TCIRG1, IL2RA, UTP3, ID2, HJURP, APOL4,
IP6K2, IRF2BP2, RRN3, MGLL, HMMR, PPDPF, APOL2, NCAPG, LTB4R, NSUN5, TMUB2, ENTPD6, RRN3P2, PTGES3, PDPK1, EEF1E1, CCND1, GOLT1B, H4C13, MCM8, ADO, ST3GAL1, HACD4, EMP1, BUB1B,
KIAA0930, FYN, DNAJC28, NUMA1, GBP5, ALPP, B4GAT1, MKI67, PSG6, PHYKPL, PSG9, YEATS4, ANXA5, IL17RB, USP49, FYTTD1, POLE3, LRRC25, CMKLR1, MCTS1, EGR1, IER3, RPL27A, NME1-NME2, IFI30,
PGAM1, OPN3, RASSF5, RASSF7, ZNF467, APOBR, CUEDC1, MIX23, SFT2D3, ASPM, CTSV, H4C8, H4C14, MAK16, PATJ, CAPZA1, RASGRP1, ERGIC2, CPEB4, HSPA4, SLC5A8, ALG1L2, LAPTM4B, TAF15, SCAMP2,
GFI1, LGALS1, IER5L, THBS1, EHMT1, TOGARAM1, CYSLTR1, PPP4R3B, HSD17B7, TOP2A, MYB, TIA1, AMY2B, SLC3A2, DTL, ABHD17B, TMEM200A, HAUS2, RECQL, ALG1, ABCE1, CKAP2L, CCNA2, PASK, VRK3,
ACOT2, FHIP2A, STIL, PAICS, NME2, AMY2A, PKN2, KDM3A, CHEK1, LPAR6, GNA12, ACOT1, TOB1, SLC29A3, CTNNB1, LOXL3, BIRC2, ACTG1, CDCA5, STARD3NL, H4C15, BMP2K, H4C5, PHACTR1, CDC25A,
PTTG1IP, PLEKHB2, DUSP1, SLC25A52, YRDC, AMFR, GPR162, KIF14, CYTH4, PSG7, ETFDH, ADA, AGRN, RAB33B, IL6R, ITM2A, GMNN, HBD, CCNB2, ARHGAP30, LMNA, UQCRHL, IER3IP1, STRAP, SF3B1,
CDK5RAP3, MERTK, FCHO2, ARID3A, LAIR2, WASHC2A, UHRF1, CEP68, SLC26A6, PLBD2, DCTPP1, NAP1L1, PDPK2P, NSUN5P2, FLI1, CCDC112, TAGAP, GRB2, SDSL, CDC42EP3, PAX8, LGMN, OIP5, ASF1B, CDCA2,
CTSD, CDK1, TPX2, MELK, MTMR6, DUSP6, LDLR, UBL7, CTDSP1, METRNL, TAPBP, LAIR1, SFXN1, AMY1A, TXNDC9, CAMKK2, GRINA, JUP, CENPM, ARMC1, PSG1, ANXA2P2, FUT8, SPATA20, TLR1,
DLGAP5, SMIM12, AURKB, DOK3, OAS2, CDT1, PBLD, DCAF13, H4C11, SPC25, EEPD1, RAB3IL1, ATG14, RASAL1, ERCC6L, GIT2, SSH1, SLC25A19, CXCR4, ADAP2, CEACAM5, H2AX, RB1, CTPS1, SLAMF1,
NAB1, HIPK2, ACTB, GANAB, SEMA4A, APOL3, CDK12, MTRR, TRIM44, LSP1, CENPF, RNF213, H4C4, H4C12, JAK1, SLC43A2, H4C16, CIMAP1B, ZBTB44, ACOT9, WBP1L, EIF5A2, CTSL, REV3L, TM6SF1,
DBR1, UBE2T, NDUFB9, DDAH2, SDR39U1, SLC49A3, OLIG1, LMOD3, GALNT1, CTNNAL1, MSMO1, PRKRA, HDAC4, PTPRC, PMP22, PARPBP, CLEC2D, CDK11B, MARCHF1, POLQ, UBE2C, STIP1, NPL, TFRC, SUB1,
EXOSC3, MMP19, SMC4, CHD7, QKI, CYLD, RELA, TSLIG3A, AVPI1, PSG8, CDK6, AGAP3, ALPG, SLC35F6, APOL1, SIGLECL1, TUBA4A, KIF2C, YIPF5, CEACAM1, PPP1CC, ORC1, GTF3C6, CNN2, SNAP23,
SBDS, CRTAP, NIPA1, CDCA7, GSTM2, ATP6V0C, RRBP1, AMY1B, HM13, MAP4K5, ICA1, DMXL2, IFT25, PIP4K2B, GBP3, UQCRH, SYNE2, MSH6, TUBB6, JAML, PPM1K, FARSB, TTK, VPS50, EHD4,
TMEM236, GBP2, PSG3, RPS6KB2, MDFIC, ADORA3, CDK11A, GMPR, SNX16, PRC1, H4C2, PYGO2, DPP4, HAT1, ZFAND6, CD164, ASAH1, RAD54L, PRPF6, HSPH1, DLAT, KIF4A, DCTN4, WASHC2C, PSG4,
RP2, UCP2, AGPAT5, SAPCD2, MAGT1, PNO1, KIF20A, HPS3, CENPA, HECA, SHB, NAMPT, GRN, PBK, TBC1D2, TNFRSF1B, UBA6, NFIX, PHTF2, H4C6, VCF1, OSBPL8, CEACAM6, CFP, KIF15,
SIGLEC1, NDFIP2, MCM4, PFKFB4, SLC27A2, SRSF11, CACNA2D3, BLOC1S5, INTS2, CEACAM7, HBB, ARHGAP27, DSCC1, SLC1A5, TRAPPC10, EZH2, TYMP, SLX1A, OCIAD2, WSB2, TDRD1, H4C3, RCC1, SLC27A3, PSMD11,
H4C1, EXO1, TRNT1, PGAM4, AMY1C, CLTC, NETO2, SLFN5, SMPDL3A, TYMS, STAT1, MSTO1, SLC67A1, MTSS1, CDKN3, PTPN7, ANXA2, PCNA, YES1, DCPH1, KIF4B, SUZ12, PLA2G15, CYP51A1, ABHD12,
SLX1B, ALPI, NUSAP1, AMD1, RNASEH2B, USP14, SFPQ, NME2P1, TRMT10C, PLXNC1, SLC25A51, RBM7, NXT2, BUB1
